Organism: Homo sapiens
Source: Harmonizome dataset LINCS L1000 CMAP CRISPR Knockout Consensus Signatures
Set type: gene perturbation
Association: gene-gene associations by differential expression of gene A following perturbation of gene B
Measurement: gene expression by L1000 assay

Increased expression (250):
XIC, CHI3L1, CA2, SCGB2A2, COL11A1, RGCC, KRT7, SCGB1D2, SCGB2A1, CRABP2, PLK2, INHBA, AUTS2, GOLM1, CHP1, HMGCS2, AZGP1, VTCN1, CXCL10, ARNT2, KRT23, SOX9, FOLR1, TCF4, TIMP1,
MEF2C, CP, SLPI, LRIG1, DOCK9, LEPROT, VNN1, PEG10, GRB7, ASPN, MAP7, FOXO1, PON3, CFB, KRT17, HSD17B2, GREM1, KLK5, CD55, RAPGEF5, CD40, TNFSF10, COL10A1, E2F2, C3,
RUNX1, MICAL2, SIRT3, MET, MN1, ZNF395, SLC38A1, CDKN2A, MSLN, GRIA2, SIRPA, KRAS, DDX3X, TLE4, FZD6, STC2, COMP, HSPA1A, PIP, SOX11, GPNMB, PXDN, DNAJA3, SGK1, H1-0,
TRPS1, HSPH1, TM4SF1, TMEM45A, GRAMD2B, SCPEP1, PROM1, STIP1, APLP2, PPIC, LAPTM4B, EIF5A, THBS2, HMOX1, SFRP4, SPIN1, LRRC15, DYNC1LI2, NNMT, GSTA1, NIT1, SCARB2, BTBD3, BTG1, S100A4,
ANO1, SEC14L1, NEAT1, AGO3, TACSTD2, ETS2, PELI1, PLXND1, KRT18, PFKFB3, GARS1, SPON1, JUP, ARPP21, SHC1, MCL1, FXYD5, PPP2CB, PRKAR2B, IKZF1, PFDN2, BGN, DNAJA1, GJA1, FADS3,
ST6GALNAC5, IFI30, FGF9, SMURF2, ABLIM1, B4GALT3, LRPAP1, LTBP2, MFAP5, NEU1, KRT19, GOLGA8A, TNFAIP6, TPD52L2, CD44, TPBG, MEST, BAZ2B, GAREM1, TSPO, MTX2, KLF9, CD14, HSPA6, ENC1,
FTH1, CYP2C8, GNAS, IFIT1, SMC1A, ITGBL1, CHST15, GABRP, GIMAP6, STX4, RIGI, PDZD2, EXT1, ARAP1, OXTR, SGCE, RNASE1, RGS13, BRD2, MBL2, SPINT1, REXO2, SIK1, WSB1, NCOA3,
ALB, SORBS2, GTF2I, TNFRSF10B, LMNA, TES, CCNA2, ZCCHC14, RABGAP1L, BAZ2A, PLAU, IL32, PPFIA1, GBA1LP, BTG3, TAGLN2, ACAA1, HSPA4L, ATP9A, TRIB3, CXCR4, TMEM259, WEE1, DCN, ANXA3,
NAB1, PCK1, TENT4A, SMAD3, PTPRE, CCN2, RAB40B, CLPX, C1QA, SOX4, ANKRD10, NRIP1, C1QB, NCALD, SUPV3L1, PLXNC1, CYBRD1, DAXX, SLC39A14, CCL4, MARCHF6, PRKCI, NCSTN, CD9, CDR2L,
NBPF10, DEPP1, MUC16, GPX4, SSR2, HOXB2, CFH, HECA, SLCO4A1, IRF9, MXRA7, PLPP2, ZDHHC13, ITGAM, FABP4, UFC1, DHRS1, COMT, COL5A2, F5, BIK, ADCY9, AMPD3, INHBB, CTNND1

Decreased expression (250):
RPS4Y1, EIF1AY, KDM5D, PLN, SNAP25, DES, RAMP1, CHRDL1, ATP1A2, SORD, LGALS13, ZNF185, AGR2, PTGDS, PCP4, MAL, PLA2G2A, FCGBP, OLFM1, DKK1, CPVL, SRC, BEX1, CRYBG1, DDX3Y,
NSDHL, TFF1, NRN1, PRKCQ, DHDDS, CHGB, PRR7, TFPI, MEN1, PRUNE2, NEFH, S100P, CNPY3, STEAP1, TACC1, SRPX, CETN2, EEF1A2, ACP3, OLFM4, KLK2, PAGE4, NUDT4, ADGRG2, HBB,
WFDC1, FABP7, ZNF589, CHKB, BIN1, ENPP2, ARHGAP6, DMAC2L, SLC15A2, TIMP4, LEFTY1, SORBS1, L1TD1, FERMT1, CD8A, ENO2, ACTG2, TMEM38B, USP9Y, CLCA1, CCR7, COQ8A, PLPP1, CD2, CD99,
XPO7, COL21A1, SERPINF1, ABCG2, HOPX, CES1, TSPAN8, PACSIN3, MAOA, SERPINB6, PLP1, ACTC1, COL4A6, AK4, GNA14, NHS, SLC27A2, SLC47A1, LDB3, PCSK1, CAMK2N1, S100B, FHL1, L1CAM, FLNA,
MSX1, CRYAB, CST3, ABHD4, ASCL1, TGFBR3, DUOX2, CNN1, TXN, S100A7, ALDH4A1, NR2F2, GMDS, KLK3, GREB1, BPHL, CAV1, AHCY, TUBB2A, CA14, PIR, CHFR, RPA3, ERAP2, SSX2IP,
CD3D, MMP12, AOC1, PPP1R1A, NRCAM, CA4, CD3E, PAMR1, DNASE1L3, PDE4D, MME, CDH1, MATN2, SPARCL1, CD96, AKAP7, ITM2A, GPC1, PARM1, KCNMB1, ATP8A1, MYBPC1, KCNJ16, CD1E, EMX2,
KCND3, PRF1, CD48, NIBAN1, SLC25A6, MUTYH, SYT1, NDN, IDH2, REG1B, VWA1, FAM162A, BRCA1, CXCL12, LTBP1, TRH, IGFBP2, HSPB8, LCP1, EOGT, ACOT9, CHN2, MRPS10, KIF2C, LY6D,
ITGA7, CMPK1, FASN, CTSW, TTTY15, OPHN1, PAPPA, COX15, PGAM1, CNOT9, TYRP1, ZBED1, AOC3, CNTN1, PWP1, PTPN13, PITX3, PRKCB, SALL1, ZDHHC4, PHLDA1, NANOG, KDSR, SPINK4, SPINK5,
TFDP2, POGLUT1, IGFBP5, SH2D1A, LPP, ELOVL6, ADH5, REG1A, TRMT2B, CAPN3, SEMA3B, ATP10B, CD69, DPH5, ZBTB18, SET, JAM2, DMBT1, ODAM, ATP11B, PLA1A, DUOX1, LPAR1, RLN1, VPS35,
MSMB, PSIP1, PPP1CB, TSPAN1, SLC6A8, GPA33, MAP2K6, MYH11, ALDH3A1, MAPT, CALD1, F8, MUC2, DMD, SLN, HOMER2, PLGRKT, MYH2, FAXDC2, MRPS33, FECH, MRPS16, NQO2, VSNL1, DDX50

Gene set: HPSE
heparanase. Heparan sulfate proteoglycans are major components of the basement membrane and extracellular matrix. The protein encoded by this gene is an enzyme that cleaves heparan sulfate proteoglycans to permit cell movement through remodeling of the extracellular matrix. In addition, this cleavage can release bioactive molecules from the extracellular matrix. Several transcript variants encoding different isoforms have been found for this gene. [provided by RefSeq, Sep 2011] (NCBI Entrez Gene Database, 10855)
Link: https://ncbi.nlm.nih.gov/gene/10855
